# naringin

Organism: Homo sapiens
Source: DSigDB
Evidence: expression signature from Connectivity Map microarrays

Down in HL60 cells (39):
ADAM10 AIDA ATP6V1A BAG2 CCNE2 CCNG2 CD46 CEP76 COPA DDX3X DIXDC1 DUSP5 ELP5 EML2 ERLIN1 HACD3 MACROH2A1 MARCHF7 MAT2A MBNL1 MCM4 MFN1 MIR612 MTFR1 NEAT1
NMD3 NXT2 PATZ1 PICALM RFC3 RRN3P1 SERPINB10 SLC16A3 SOCS5 TFCP2 TMED2 TOR1AIP1 TSN VAMP3

Up in HL60 cells (13):
APPBP2, C8A, DMP1, FGFR2, KCND3, LINC00328, RBPMS, RPL27A, RPS10, RPS11, SSX1, TFAP2A, TNNT3

Up in MCF7 cells (1):
LDHB

Up in PC3 cells (2):
ASAP1-IT1, ATXN7L3B
